# Metacetamol

Organism: Homo sapiens
Source: Enrichr library LINCS L1000 Chem Pert Consensus Sigs
Set type: genes differentially expressed after treatment with a drug or compound
Resource: https://maayanlab.cloud/sigcom-lincs/#/Download

Up-regulated or higher (247):
ABCC4, ACLY, ACSL5, ACTB, ADA, ADAM19, ADAMTS1, ADAMTS5, ADIRF, AHNAK2, AIFM1, ALDH18A1, ALDH1A3, AMACR, ANKRD27, ANXA3, APOBEC3B, ASPN, ATIC, ATP10A, BECN1, BHLHE41, BICC1, BPIFA1, BTG3,
C3, CA12, CAVIN3, CCL2, CCN3, CCNG1, CD200, CDH6, CDK2AP1, CEACAM5, CERS2, CFB, CHD7, CILP, CLDN10, CLDN3, COL10A1, COL5A1, COL5A2, COMP, CP, CPA3, CREB3L1, CRISP3, CRISPLD2,
CRYAB, CSF2RB, CUEDC2, CX3CR1, CXCL10, CYBA, CYFIP1, CYP1A1, DBN1, DDX60, DIPK1A, DLC1, DMD, DTX4, ECPAS, EHBP1, EIF2S3, EIF5A, FABP5, FAM171A1, FANCL, FAP, FBN1, FHL2, FHOD3,
FNBP1, FOLR1, FOS, FOSB, FTSJ1, FXYD3, GALNT1, GALNT2, GAMT, GATA2, GATA3, GBP1, GLO1, GLRX3, GPX3, GUCY1A1, GUCY1B1, GZMB, GZMH, HOXB2, HSPA4, ID1, ID3, IDH2, IDO1,
IFI27, IFI6, IFIT1, IFITM1, IFITM3, IGF1, IL32, IMPDH2, INPP4B, IPO5, IQGAP1, ISG15, JADE2, KCNJ15, KRT16, KRT17, KRT23, KRT6A, KRT6B, KRT7, LAMC1, LAPTM4B, LARP1, LGALS1, LGALS3BP,
LOXL1, LRRC15, LRRC17, LRRC32, LTA4H, LTBP2, LUM, LXN, LY86, MAB21L2, MAL, MARCKS, ME2, MEIS1, MEOX2, MFAP2, MFAP5, MMP7, MSH2, MSRB2, MTHFD1, MUC16, MXRA5, MYCL, MYL6B,
MYL9, MYOF, NACC2, NBN, NGRN, NINJ2, NME5, NPY, NUDT4, OAS3, OLFML2B, P2RY14, PAICS, PALLD, PCLAF, PDGFRL, PDLIM1, PFDN4, PFKM, PFN2, PITRM1, PLEK, PLN, PLXNC1, PON2,
POSTN, PPA1, PPL, PRDX2, PRDX4, PRKAR2B, PSIP1, PSMB9, PTPRN2, PUDP, RASGRP1, RBBP8, RBM15B, RDX, RSAD2, S100A2, SCG2, SCRN1, SCUBE2, SERPINA1, SET, SFRP4, SIGMAR1, SLC24A3, SLC26A2,
SLC39A6, SLC39A8, SLC44A4, SLPI, SNCA, SORBS1, SORD, SORL1, SPARC, SPATS2L, SPON1, SPP1, SRPX2, STARD13, SUGCT, SUMO3, TACSTD2, TAGLN, TBC1D9B, TCIM, TFDP1, TGFBI, TGM2, TJP2, TNFAIP6,
TNFSF10, TNNC1, TOMM20, TP53, TPM1, TPM2, TRIM22, TRIM29, TRIP6, TSPAN12, TXN, UPK1B, URI1, VCAN, VTI1B, VWA8, WFDC2, WIPF1, WSB2, WWTR1, XPO7, ZC3H4

Down-regulated or lower (242):
ABCG1, ACD, ADAT1, AKR7A3, ALAS1, ANKRD11, ANO1, APOD, APOE, APP, ARHGAP25, ARHGEF2, ARL4A, ARL6IP1, ARNT2, ASNS, ATP1B2, ATP6V0C, ATP6V0D1, BAALC, BAG3, BANP, BCHE, BCL3, BEX1,
BRD2, BRD4, BRINP3, BSDC1, BTG1, C1QA, C1QB, CABIN1, CALML5, CAV2, CBS, CD44, CD52, CD55, CEBPB, CEBPG, CEMIP, CFD, CGGBP1, CHAC1, CHI3L1, CHIC2, CITED1, CLC, CLGN,
COL9A3, COLGALT2, CRK, CSNK1D, CTH, CTSA, CXADR, CXCL13, DCT, DDAH1, DDIT3, DDIT4, DEFA4, DGKZ, DNAJB1, DNAJB9, DNMT1, DPEP2, DUSP4, EDN3, EFHD2, EIF1B, ELANE, EPX, ERP29,
ETV5, EXT1, F12, FABP7, FAM13A, FAM169A, FBP1, FCGBP, FCMR, FOXD1, FOXO3, G0S2, G6PD, GABBR1, GGA2, GLOD4, GRAMD1B, GSE1, GSTT1, GUSB, HERPUD1, HIP1R, HIRA, HMGB2, HMGCR,
HMGCS1, HMOX1, HOMER1, HPCAL1, HSD17B2, HSPA13, HSPBAP1, IDH1, IDI1, IER5, IFRD1, IGF2BP2, IGF2BP3, IL13RA2, IL1R2, INHBE, INSIG1, ITPR1, JARID2, JMJD6, JUND, KAT6A, KAZN, KDM6B, KDM7A,
KLK5, LDLR, LGMN, LMO4, LONP1, LPAR2, MAP3K3, MAPK8IP3, MGLL, MGST2, MID1IP1, MINK1, MMP1, MMP3, MSMO1, MT1F, MT1G, MT1H, NAGK, NAP1L2, NAV2, NBPF10, NDFIP1, NDRG1, NDRG2,
NEK2, NFIB, NMU, NOL3, NOTCH2NLA, NPTX2, NR0B1, NRN1, NTRK2, NUP50, NUPR1, OAT, P3H2, PACSIN2, PAN2, PCSK1, PDE2A, PDGFC, PEG10, PEG3, PHKA1, PHLDA1, PI4KA, PIAS1, PKD1,
PLA2G4A, PLAAT1, PLEKHA1, PLEKHB2, PLPP3, PLXNB2, PON3, PRAME, PRG2, PRR11, PTGS2, PTHLH, PTN, PTPRF, PTPRK, PTPRZ1, QSOX1, RAD9A, RALGDS, RIN3, RLF, RNASE2, RNF24, RYBP, SCG5,
SCGB2A2, SCN3A, SERPINB2, SH3BGRL3, SI, SLC7A11, SMARCD2, SNX13, SNX2, SPECC1L, SPINK2, SPSB3, SRGN, STC2, TAGLN2, TBC1D15, TENT5A, TERF2IP, TESK1, TFAP2A, TIMP4, TM4SF4, TMSB15A, TPP1, TRIB3,
TRIM2, TRPA1, TSC22D3, TSN, TSPAN5, TSPAN7, UPP1, USP36, VEGFA, VNN1, WLS, XBP1, ZNF331, ZNF394, ZNF721, ZSWIM8, ZW10
